Organism: Homo sapiens
Source: Enrichr library LINCS L1000 Chem Pert Consensus Sigs
Set type: genes differentially expressed after treatment with a drug or compound
Resource: https://maayanlab.cloud/sigcom-lincs/#/Download

Up-regulated or higher (249):
FAM107A ABCC3 DHCR24 FADS1 ESRP1 CEACAM1 LXN INSIG1 CEACAM5 WFDC1 BEX1 CAMK2N1 MLPH MUC2 PLAT PTPRO P2RX5 DDIT4 NME4 CXCL8 ANG SPAG16 ITGBL1 CLDN7 ZNF185
COG7 RAP2A CLU SOX9 CASP2 ASPH PTPRD LYN CYB5A SGCE LRRN3 CYFIP2 HSPA1A BGN PCP4 KDM3A OSBPL10 MUC5B BTG1 SPP1 BSPRY NRCAM RAP1GAP2 ECI1 LIPG
VEGFA ATP8B1 BBOX1 S100P TPP1 KRT7 AGTR1 TNFRSF11B IDI1 ACOT13 SPDEF SLC4A4 PYGB SEL1L3 CFB KHDRBS3 AGR2 NDRG1 NPAS2 PYCARD MSMO1 CIAO3 CXCL1 PPBP CEMIP
NMRK1 SLCO4A1 LGALS4 RARRES1 BHMT ACSL3 PRPS2 SCD SLC6A14 PXDN EPHB2 NEBL SERPINB5 FABP4 FMOD INHBA SLC12A2 GSTK1 LMCD1 SEMA6A LMO3 KRT19 TGM2 CXADR SERPINA1
MMP12 BASP1 S100A9 NRIP1 STEAP1 DAB2 FUT6 PAPSS2 PRUNE2 CYP4F3 ASS1 NKX3-1 CYCS LGR5 LCN2 DHCR7 THBS2 NFATC3 ATP2A3 AZGP1 ITGB4 STX3 CDKN2A CLDN3 SLC67A1
TMEM47 SLC27A2 LTBP1 RELN PEG10 STUB1 UGT2B28 DNAJA3 SLC44A4 CYP51A1 GPX2 TRIM29 ROBO1 F12 TF TSPAN8 NR2F2 GPRC5A KLF5 AMACR NPIPB3 AKR1C3 PLPP3 STK39 ITGAE
ALDH5A1 SERPINA3 GOLT1B MAP7 TSPAN1 CTSC CDK14 COMP DNAJC12 ENO2 FUT3 CARHSP1 RECQL ENPP2 ASRGL1 SGK1 HMGCS1 BANK1 TECR VPREB3 TRAF5 NUP85 ELF3 ICA1 CPS1
PLA2G2A LDOC1 HSPA6 PROM1 TYROBP PDZK1IP1 GREM1 ACAT2 ABAT AKR1C2 FARP1 CCN3 FDPS RGS17 CCNG2 WSB1 CDC25B EHF IL17RB LPIN1 CEACAM6 FXYD2 CEACAM7 BHLHE41 PLEKHA5
PF4 ALDH1L1 ALDH6A1 ZNF160 MRPS16 KBTBD11 IRS2 SPRY2 TMC5 CAST DDC MMP1 ACP5 SORBS2 SLC15A2 SLC2A10 SLC1A1 GABRP PLPP2 TRAPPC3 TIMM9 TCN1 NPY1R GALNT14 TMT1A
COL4A3 SLC17A3 TNFRSF21 PCDH9 EPCAM OPN3 TPBG MBD2 CPA3 ERG28 PIK3IP1 ABCB1 CDC14B NARS2 RPA3 TCIM TNC MAMLD1 ALDH1A3 CX3CL1 TSPAN13 MME SIGLEC15 CLEC7A

Down-regulated or lower (244):
ABHD6, ACSL5, ADA, ALDH18A1, ALKBH1, ANP32E, APOBEC3B, APOBEC3G, APOL3, AREG, ARG2, ATF3, AXL, B3GNT2, BRD1, BSG, BTG2, BTG3, CADM1, CALML5, CAV1, CAV2, CCL4, CCL5, CD40,
CD83, CD93, CD99, CDC20, CDC37, CEP55, CITED2, CLTB, COL18A1, COL3A1, COL5A2, COL6A2, COQ2, COQ8A, CPM, CSRP1, CTSZ, CXCL10, CXCL11, CXCL9, DAPK1, DAXX, DDOST, DEFB1, DEGS1,
DHDDS, DHRS2, DIRAS3, DLK1, DNMT3B, DPP8, DRAM1, DRC9, DSC1, DSC3, DSG1, DUSP2, DYRK1A, ECHDC3, EEF1A2, EGR2, EGR3, EHD4, EIF5A, ELF4, ESR1, EXOSC7, F2R, F2RL1, FAM117A,
FAM3C, FLG, FOSB, FRZB, FZD6, GAL, GATA6, GBP2, GIMAP5, GIMAP6, GLTP, GNA11, GPATCH8, GPRC5B, GRB14, GSDME, GTPBP4, HABP2, HACD3, HAL, HIC2, HLA-E, HLX, HNMT, HOPX,
HPSE, HSPA4L, HSPB6, ID1, IDE, IFI27, IGF1, IKBKE, IL2RB, ILF2, IPCEF1, IQGAP2, ISCA1, ISG15, ITM2A, JARID2, JUNB, KIF18B, KIF20A, KMO, KPNB1, KRT1, LAGE3, LAMP3, LAPTM4B,
LMO4, LRP12, LSG1, LY6D, LYPD3, MAGEA3, MAGEA6, MICB, MN1, MOSPD1, MPP1, MPPED2, MSX1, MYOF, NELL2, NID1, NLRP2, NMU, NR3C1, NR4A2, NRN1, NTS, NVL, ODC1, OLFML2A,
ORM1, OSTM1, P2RX4, P3H2, PDCD11, PDLIM5, PEG3, PER3, PFKL, PFN1, PGC, PIN1, PKP1, PLAC8, PLBD1, PLCB3, PLD3, PLK2, PLS3, PLSCR3, PMM2, POLR3B, PPP1CC, PPP1R15A, PRAME,
PRKCH, PSMA6, PSMD1, PTCH1, PTGER3, PWP2, QSOX1, RAPGEF2, RBM3, RBM38, RCAN1, RCAN2, RELB, RFTN1, RNF6, RORA, RPA2, RPIA, RPS5, RPS6KA5, S100A7, SAMHD1, SCGB2A2, SEC23A, SELENOW,
SEMA3C, SEMA4C, SFRP1, SIK1, SLAMF1, SLAMF7, SLC25A17, SLC29A1, SLC4A1, SNRPB, SNX10, SP3, SPRR1A, SPRR1B, SPTLC1, SRSF6, STEAP3, SUN1, TAGLN2, TBC1D31, TDG, TGFB1, TMEM255A, TMEM45A, TMOD1,
TNFRSF25, TNNC1, TPX2, TSPAN5, TSR1, TUBB, TUBB2A, UBE2M, UBE2S, WDR1, WT1, XCL1, YTHDF1, YWHAB, ZEB1, ZFPM2, ZNF410, ZNF45, ZSCAN31

Gene list: Voapaxar
